# ORM1

Organism: Homo sapiens
Source: Harmonizome dataset LINCS L1000 CMAP CRISPR Knockout Consensus Signatures
Set type: gene perturbation
Association: gene-gene associations by differential expression of gene A following perturbation of gene B
Measurement: gene expression by L1000 assay

orosomucoid 1. This gene encodes a key acute phase plasma protein. Because of its increase due to acute inflammation, this protein is classified as an acute-phase reactant. The specific function of this protein has not yet been determined; however, it may be involved in aspects of immunosuppression. [provided by RefSeq, Jul 2008] (NCBI Entrez Gene Database, 5004)

Increased expression (250):
XIC, CHP1, RB1, GNAS, PEG10, EIF5A, PROM1, NFKBIE, NEAT1, MAFB, IFI6, SGCE, EIF2S3, MX1, KLF2, CD14, EGR1, DYNLL1, POSTN, CADM1, TWIST1, POU2AF1, GARS1, DMD, ADAMTS5,
GSN, PFKFB3, MFAP5, SDC2, PTGER4, GLUL, PNMA2, RASGRP3, PLK2, IFIT3, THBS4, MX2, MCL1, COQ8A, ZEB2, THBS2, EGR2, COL15A1, SWAP70, PCDH9, KLF6, TRPS1, MYBPC1, PDGFD, KLF9,
KIF2C, H1-0, FNDC3B, XAF1, THBS1, TOX, L1CAM, IER5, EIF5, HMOX1, PHLDA1, IFI44L, HSPH1, SCPEP1, TENT5A, ADGRL2, BHLHE41, ISG15, COL9A3, MT1E, MTUS1, F3, DKK1, CCNB1, FOXO1,
LOX, CPE, LY6E, CRABP1, VEGFA, AREG, CXCR4, AKR1C2, SPP1, HSD17B2, DDIT3, CCNG2, JUNB, CRYAB, TNFRSF10B, RUNX1, ZNF395, ISG20, IFI27, TIMP3, RRAGD, MXRA5, HSPA6, GOLM1, MT1X,
TUBB2B, SULF1, H1-2, KDM5A, RTN2, HERC5, FN1, TENM3, MT2A, BTG1, HIRA, NNMT, GPNMB, GABRP, IFIT1, PDZD2, POLR2D, OXA1L, ZNF281, OASL, CXCL10, ADIRF, PAX5, ARMCX3, H2BC12,
SMC1A, TPD52L1, ZFHX4, COMP, CD163, GABARAPL1, SOBP, DUSP6, CDV3, CERT1, QKI, CA2, RRAGC, CSF1R, SGCB, DNAJA1, RCAN1, JMJD6, KLF7, ANXA5, PLXND1, BRD4, ABCA1, KRT7, RSAD2,
FBXL12, MIR22HG, ARHGEF40, DPYD, PDE4DIP, ACKR3, AUTS2, P4HA2, IFI30, TLE4, INSR, CD74, CAPN6, ISLR, CEBPB, GNG5, MBNL2, KIT, ACSL1, BST2, GNE, ANO1, SLC31A2, OLFML2B, ALDH1A3,
MBD2, ELF5, C14orf132, GOT1, HSPA5, PLXNA1, CLEC2B, VAPA, BRD2, ATF3, CTSA, NIBAN1, IRF1, RCBTB2, PPIF, MAFG, SLC7A1, ADAM10, SYBU, SLC2A10, PLEKHM1, HMGCS2, WARS1, HSP90B1, FKBP5,
VGLL4, ZIC1, MPC1, ENPP1, SLC39A14, EFHD1, MARCKS, IGF1, NBPF10, IFIH1, KLF4, C21orf91, F13A1, EPAS1, IGSF3, DOCK9, TMEM131L, BTF3P11, LMO2, GLUD2, KRT14, CRK, MN1, MT1H, CTSD,
COL14A1, EREG, SPRY2, ENC1, DDX3X, TTN, FBXW7, CKM, ADIPOQ, DNAJC3, GSDME, SOX4, MAP1LC3B, TNNT1, UCP2, AKAP12, ALB, RPP38, CCNA2, WASL, TMCC1, SERPINA1, PSMA7, SPINT1, ANGPT1

Decreased expression (249):
RPS4Y1, EIF1AY, KDM5D, TLCD3A, DDX3Y, ADI1, STK10, CASP10, LGALS13, SRGN, ACP3, S100A7, MSMB, NTS, NELL2, DNAJC12, SORD, CDH1, S100A8, KRT1, CCL20, PAK1, COL4A5, CLCA1, USP9Y,
PTGDS, NQO2, HOPX, CSGALNACT1, MYCL, OLFM4, FGFR3, PPA2, RGS10, ITK, CPA3, CD2, KLK2, DACH1, PBX1, CD99, SERPINB6, HLA-DQA1, SPARCL1, LGALS2, ABCG2, LTB, FERMT1, GZMK, NPTX2,
CXADR, CRYM, CSTA, S100A9, ABCC4, LCN2, GSAP, RPA3, RDH11, DEGS1, PDZK1IP1, KLK3, SCGB1A1, ESR1, SNX10, TCF21, XCL1, AQP3, LXN, POMZP3, SPOCK2, TTTY15, SLC15A2, ANXA6, CA12,
PSPH, ZBTB20, KLRB1, CD48, HLA-DQB2, CD96, MAP2K6, SORL1, TM4SF1, CPVL, BLVRB, CCR2, TARBP1, GPR171, TMEM14B, BPHL, DNASE1L3, PDZK1, NDN, COL4A6, BCL11B, SPON1, IKBKE, SDHAF3, RASGRP1,
GSTO1, COG2, SELENBP1, NIT2, MAD2L1, AGTR1, NBL1, AHSP, GNG12, SLC47A1, TYRO3, CD52, DHCR24, MAN1C1, QPCT, BCL11A, MUC4, HBD, CCR7, PLPPR1, SELL, LST1, MRPS16, ARID4A, PSRC1,
RNF43, POLE2, LYRM4, THYN1, ATP10B, MGST2, CD300A, AKR1B1, ALG6, TACSTD2, STEAP1, SERINC5, CASP8, KRT20, CDC42, NSMCE4A, CLC, AGPAT1, ARG2, LORICRIN, NME4, MDK, PDE4D, NUDT11, DAXX,
APOC1, BCAS3, WFDC1, PAGE4, LTA4H, PCSK1, NR0B1, RORA, TBC1D9, SFTPD, GJA1, NVL, NAV3, PIGB, BEX1, GSTA4, ITM2C, HSD11B1, PRP4K, P3H2, PLA2G7, TOM1L1, THAP11, RAB38, EAPP,
ZDHHC11, GZMB, PRKCB, KRT13, WLS, MMP12, GAL, HBB, NDNF, THAP12, OLFM1, CFD, MRPS33, NPM3, ACOT13, SLC44A4, MFNG, PIR, ADCY3, COL21A1, SHTN1, ITGA4, POF1B, GTF2H5, KRT2,
NRN1, PRDX2, FADS1, SALL2, HMGN4, LTBP1, IMPA2, SLAMF7, P2RY14, MBOAT7, HLTF, PGGHG, NFE2L2, SLC4A1, NINJ2, KLHL23, CYP3A5, DEFA6, BIRC5, IGSF6, DSC1, NPY1R, CETN2, CST7, TGFBI,
PPP1R2, SIDT1, TMEM254, RBM3, LY6D, WWOX, SERPINB9, PTPRN2, LGALS3, CEACAM5, TMEM168, GYPC, HMBS, ACAT2, LCK, CLCA2, GLCE, GATA2, TMX1, CDC7, TSPAN12, SLC25A14, LGR5, SEL1L3

Link: https://ncbi.nlm.nih.gov/gene/5004
